# GSE165647_0_v_1_cry2_mouse

Organism: Mus musculus (genes given as human orthologs)
Source: Harmonizome dataset RummaGEO Gene Perturbation Signatures
Set type: gene perturbation
Association: gene-gene perturbation associations by differential expression of genes across RNA-seq samples from NCBI GEO
Measurement: gene expression by RNA-seq

sample empty vector control low density âx80x93 biological replicate mefs /variation stable overexpression c myc 150 cells/well mouse embryonic fibroblasts vs sample cry2 d325h low density âx80x93 biological replicate mefs /variation stable overexpression c myc 150 cells/well mouse embryonic fibroblasts (RummaGEO, )

Increased expression (38):
- ADAMTS7 (ADAM metallopeptidase with thrombospondin type 1 motif 7)
- ADH1C (alcohol dehydrogenase 1C (class I), gamma polypeptide)
- ARHGAP31 (Rho GTPase activating protein 31)
- ATP7B (ATPase copper transporting beta)
- ATXN1 (ataxin 1)
- CARMIL3 (capping protein regulator and myosin 1 linker 3)
- CCDC175 (coiled-coil domain containing 175)
- CHD6 (chromodomain helicase DNA binding protein 6)
- COL6A3 (collagen type VI alpha 3 chain)
- CRY2 (cryptochrome circadian regulator 2)
- DEPP1 (DEPP autophagy regulator 1)
- DGCR8 (DGCR8 microprocessor complex subunit)
- DHX57 (DExH-box helicase 57)
- DOP1B (DOP1 leucine zipper like protein B)
- DRD4 (dopamine receptor D4)
- FNIP1 (folliculin interacting protein 1)
- IL17RD (interleukin 17 receptor D)
- KIF3C (kinesin family member 3C)
- LAX1 (lymphocyte transmembrane adaptor 1)
- MORC2 (MORC family CW-type zinc finger 2)
- MTUS1 (microtubule associated scaffold protein 1)
- NPC1 (NPC intracellular cholesterol transporter 1)
- PCDHA12 (protocadherin alpha 12)
- POGZ (pogo transposable element derived with ZNF domain)
- PRDM2 (PR/SET domain 2)
- SCAI (suppressor of cancer cell invasion)
- SLC14A2 (solute carrier family 14 member 2)
- SPEG (striated muscle enriched protein kinase)
- SPTY2D1 (SPT2 chromatin protein domain containing 1)
- TEX22 (testis expressed 22)
- TMEM44 (transmembrane protein 44)
- TNNT3 (troponin T3, fast skeletal type)
- TP53BP2 (tumor protein p53 binding protein 2)
- UBN1 (ubinuclein 1)
- ZKSCAN2 (zinc finger with KRAB and SCAN domains 2)
- ZNF189 (zinc finger protein 189)
- ZNF329 (zinc finger protein 329)
- ZNF618 (zinc finger protein 618)

Decreased expression (59):
GUK1 EEF1D TXNL1 FH SLC12A1 PTRH2 NLE1 MRPL3 SNRPN NUP43 SPACA4 SIVA1 IBA57 RPL7A RPS2 CENPS ZSCAN10 TPRG1 SUCLG2 PRDX3 C9orf85 IDH3G TMEM86B CHLSN SIGMAR1
TADA2A UBE2O IARS2 LHFPL1 EIF4A3 SEPTIN12 ABCA12 ATP5PB CNBP BUB3 KCNQ5 CD28 NDUFV2 RPP14 KIAA1210 ATP5MC3 LRWD1 YDJC TMEM97 RTCA DPY30 GRHL3 RPL3 RPL27 ATP5MG
GNMT PPP4C NDUFA10 PSMB2 EIF4A1 ATP5F1A MCTS1 GATA1 LRP1B

Study: GSE165647
Link: https://rummageo.com/term-search?q=GSE165647
